CRCGN012_HEPG2_24H:M22
Homo sapiens, Harmonizome dataset Carcinogenome Chemical Perturbation Carcinogenicity Signatures

pregnenolone 2.66 um perturbation at 24 h in HEPG2 (Carcinogenome)

Set type: small molecule perturbation
Association: gene-small molecule perturbation associations by differential expression of gene following small molecule perturbation
Measurement: gene expression by L1000 assay

Increased expression (20):
- P4HTM (prolyl 4-hydroxylase, transmembrane)
- E2F2 (E2F transcription factor 2)
- IKBKE (inhibitor of nuclear factor kappa B kinase subunit epsilon)
- SLC75A1 (solute carrier family 75 member 1)
- ANO1 (anoctamin 1)
- DYRK3 (dual specificity tyrosine phosphorylation regulated kinase 3)
- TIAM1 (TIAM Rac1 associated GEF 1)
- CARMIL1 (capping protein regulator and myosin 1 linker 1)
- ABCC5 (ATP binding cassette subfamily C member 5)
- PPP2R5E (protein phosphatase 2 regulatory subunit B'epsilon)
- HERC6 (HECT and RLD domain containing E3 ubiquitin protein ligase family member 6)
- PNKP (polynucleotide kinase 3'-phosphatase)
- MLLT11 (MLLT11 transcription factor 7 cofactor)
- NUDT9 (nudix hydrolase 9)
- CSK (C-terminal Src kinase)
- PPARG (peroxisome proliferator activated receptor gamma)
- WDR7 (WD repeat domain 7)
- CEP57 (centrosomal protein 57)
- UFM1 (ubiquitin fold modifier 1)
- DNMT3A (DNA methyltransferase 3 alpha)

Decreased expression (21):
CCNB2 CD320 MAP7 FAIM ST6GALNAC2 RHEB RALA TLCD3A ITFG1 DNM1L LDHD CASP7 HMG20B TRIB3 TARBP1 SSBP2 EGF PPP2R3C WASHC4 FIS1 PUF60
